# Cystic Fibrosis Non-Cystic 2D GSE141535 1

Organism: Homo sapiens
Source: Enrichr library RNAseq Automatic GEO Signatures Human
Set type: genes differentially expressed between conditions of a GEO RNA-seq study

Up-regulated or higher (250):
FADS2, GPX4, NPTX1, COL6A3, TRIM55, LDLR, EVL, ROR1, GPR37, ZFX, HLA-DPB1, MYLK, MAP2, NOVA1, ZNF395, GBP2, GREM2, MAF, SEMA5A, AR, SPOCK1, AMOT, ZNF608, QPRT, PCOLCE,
CYP1B1, RAC2, FBXO32, TTC39C, ITPR2, IGFBP5, TMEM258, IGFBP4, FADS1, GPR63, FST, CXCL12, PLEKHA5, MAGED2, FLNA, PBX1, CRIPT, RP1-152L7.5, TAF11, LMOD1, PARD3B, ADH1B, SOBP, MASP1, ACSS3,
SCN7A, ACSL3, NNMT, ALPK2, TGFB2, SERPINE2, CSRP2, EDIL3, ARL4C, FRG1HP, HTRA1, ZDBF2, DEPP1, IRF2, EPB41L1, BMP4, BAALC, ABCC6, ANGPTL2, MXRA5, PDGFRB, IL32, CHRM2, C12orf57, SNED1,
CHD3, CRYBG1, NQO2, MGP, PDE1C, ZFAND2A, GSTM3, TSPAN18, LUM, PCDH18, KRT19, IRAG1, EEF2, IRF2BPL, TMEM164, C14orf132, SOX11, HLA-A, GREM1, PTX3, TAPBP, APBA1, RPS6KA2, C6orf132, VCAN,
COL6A2, NDUFS5, RP11-1023L17.1, PTGFR, CARMIL1, OLFML1, MMP2, RPS4X, INSIG1, GSTM5, EFNA5, H6PD, RGS4, FAM234A, EHD3, TCF7L1, LMCD1, ADAM12, SCARA3, CCDC8, SYNJ2, SLC25A23, LPIN1, CCN5, AL928654.7,
GSTM4, PKIG, SYNPO2, PTN, FOXE1, PYCARD, SQLE, ZNF385D, BGN, AP1S2, TP53I11, BACC1, HCFC1R1, SHANK2, SETBP1, COL12A1, DTNA, HLA-C, THBS2, FDFT1, CLU, NBPF14, MEGF8, SV2A, C1S,
PGM5, UBE2H, GBP1, OXTR, TNC, CXXC5, PLXNA4, COL5A2, RUNX1T1, MAP1B, CADM1, POU2F2, EHD2, SOD2, CCDC92, SLFN11, FRG1CP, COL3A1, APCDD1, PRDM6, SARS1, PCDH7, CNKSR3, NTM, IFITM3,
PRELP, GSTK1, C1R, IGF2, ZNF503, ATF4, N4BP2L2, DEGS2, PRICKLE1, SCN3A, ELN, NFIL3, CPM, CELF2, COL6A1, PTMA, COL5A1, OLFML3, ZEB2, DMD, SULF1, CARD16, HR, COL8A1, SYT1,
SEMA3B, AKAP12, NFIB, NEDD4L, CEBPD, CEMIP, COL11A1, SERF2, DCN, ARHGAP29, LGALS3BP, CA12, FBN1, REXO1L1P, CTSC, IER3, HRH1, FYN, DPYSL3, NACAD, HMGCS1, NREP, DIO2, SOX4, SELENBP1,
IGFBP7, AKR1C2, WWC3, IGF1R, MAP3K7CL, SPECC1, EGR1, RGS2, SOX6, NHS, SEMA3D, DDX17, TADA3, SCD, P3H4, COL1A2, CCDC152, THY1, EFHC1, GJA1, TGFB1I1, MDGA1, RP11-33B1.1, COL1A1, CD151

Down-regulated or lower (250):
DSN1, SOAT1, PALS1, SYTL2, DDA1, AK5, MFSD1, ANXA7, SGO2, EIF5A2, TM9SF3, C1QTNF9B, TCF21, HACD3, DUSP3, JPT2, ASAP1, ATP5MK, HNRNPA2B1, TUBA1C, HOXA3, THBS1, MPZL1, CHCHD1, COTL1,
WNT5B, AIMP1, GET1, PFN1, RPS4Y1, NIPA2, COL13A1, PGAP6, PAK1, HNRNPF, TUBGCP2, RWDD1, REEP3, HELLS, ECD, PSG5, C12orf75, GNG11, CHAF1A, ADAP2, PITX1, TRMT6, RAB18, TAF3, NAV1,
PRKAR1A, NEFM, ABI1, LIMCH1, MSN, YME1L1, TXN, APBB1IP, CDH6, STMN1, GPRC5A, RPS6KA6, SMC4, B4GALT5, SAR1A, EYA4, SVIL, EIF4A1, CABLES1, FLNC, ITGA2, ID3, B3GLCT, ARL6IP1, PLAT,
GSTO1, TXLNGY, CISD1, TSC22D2, ADIRF, FRA10AC1, SEC62, LNPK, BARD1, ITGA6, MAP1LC3B, EMP1, SDC1, MCFD2, MAPK8, RRM1, PERP, F2R, ODC1, LRRN4CL, UCHL3, C1orf21, RAB3B, BLOC1S2, LMBRD2,
BDKRB2, HOXA7, PEBP1, LSM4, DUT, HSP90AB1, MPC2, PLAU, PELO, HAS2, GTPBP4, FAM107B, CHST15, PLPP3, CDCA7, TMEM158, TYMS, EIF3A, CCDC107, HMGB3, PITPNC1, NABP1, STC1, BIRC5, EPHB2,
STAMBPL1, PAQR4, MACIR, ALG1, PSG2, PSMD2, KIF20B, EIF1AY, SLC2A1, CHURC1-FNTB, SOCS2, GBE1, PGAM1, C1QTNF2, C5orf63, NCEH1, ITPRIP, PHYKPL, TIMM10, S100A4, NHERF2, CERS2, GTF2F2, USP44, HNRNPH3,
CCT5, SERINC3, PLIN2, SRSF1, TGM2, BMI1, NUSAP1, CYCS, STK17A, MT1L, HAUS6, TAP2, PAX6, TIAL1, AHNAK2, FAM149B1, RAI14, DENND10, NDUFC2, RDH10, BNIP3, OPTN, HNRNPA3, GALNT15, SMURF2,
SH3KBP1, PRKG2, RGS10, CNNM2, MRPS16, CCNA2, CITED2, DKK1, USP9Y, H2AZ1, NMT2, MKI67, DRAP1, TIPIN, GHITM, DUSP14, RBMS1, POLR3G, GLRX3, PPIF, GSTT1, CDCP1, NR4A2, RCAN1, LCOR,
MCM4, RBM17, CPPED1, HOXB5, DDX21, AOX1, VPS26A, WNK4, MYCBP, F3, HOXA5, CLSPN, CDK2, CDIP1, RSU1, BCAP29, PKMYT1, HERC4, ZWINT, MEAK7, ABHD17A, CDCA8, PRKAR2A, SNAP25, ERGIC1,
SELENOT, TRPA1, DCBLD2, WASF3, BZW1, TNRC6C, RFK, BUB3, CENPU, GNAI1, FGF5, PSG4, RAB7A, IFIT1, LMO7, CACYBP, MT2A, ZWILCH, PSMD11, DTL, MPHOSPH6, VAMP8, DNAJB12, BTBD9, CTU2

Study: GSE141535
